# CRCGN012_HEPG2_24H:F04

Organism: Homo sapiens
Source: Harmonizome dataset Carcinogenome Chemical Perturbation Carcinogenicity Signatures
Set type: small molecule perturbation
Association: gene-small molecule perturbation associations by differential expression of gene following small molecule perturbation
Measurement: gene expression by L1000 assay

budesonide 2.67 um perturbation at 24 h in HEPG2 (Carcinogenome)

Increased expression (29):
- STIMATE (STIM activating enhancer)
- CHN1 (chimerin 1)
- CIAO3 (cytosolic iron-sulfur assembly component 3)
- ATP11B (ATPase phospholipid transporting 11B (putative))
- BTK (Bruton tyrosine kinase)
- NMU (neuromedin U)
- CCL2 (C-C motif chemokine ligand 2)
- ADGRE5 (adhesion G protein-coupled receptor E5)
- MLLT11 (MLLT11 transcription factor 7 cofactor)
- HERC6 (HECT and RLD domain containing E3 ubiquitin protein ligase family member 6)
- RPP38 (ribonuclease P/MRP subunit p38)
- CEBPD (CCAAT enhancer binding protein delta)
- PPARG (peroxisome proliferator activated receptor gamma)
- KLHL21 (kelch like family member 21)
- NFKBIA (NFKB inhibitor alpha)
- EXOSC4 (exosome component 4)
- E2F2 (E2F transcription factor 2)
- DDIT4 (DNA damage inducible transcript 4)
- NOSIP (nitric oxide synthase interacting protein)
- P4HTM (prolyl 4-hydroxylase, transmembrane)
- SPRED2 (sprouty related EVH1 domain containing 2)
- ABCC5 (ATP binding cassette subfamily C member 5)
- GATA3 (GATA binding protein 3)
- INPP4B (inositol polyphosphate-4-phosphatase type II B)
- HSD17B11 (hydroxysteroid 17-beta dehydrogenase 11)
- RAB21 (RAB21, member RAS oncogene family)
- ANO1 (anoctamin 1)
- MAP3K4 (mitogen-activated protein kinase kinase kinase 4)
- GTPBP8 (GTP binding protein 8)

Decreased expression (23):
- TLCD3A (TLC domain containing 3A)
- PCCB (propionyl-CoA carboxylase subunit beta)
- RFC2 (replication factor C subunit 2)
- TRIB3 (tribbles pseudokinase 3)
- HMG20B (high mobility group 20B)
- ZNF586 (zinc finger protein 586)
- FAIM (Fas apoptotic inhibitory molecule)
- PCNA (proliferating cell nuclear antigen)
- ANKRD10 (ankyrin repeat domain 10)
- CDKN1B (cyclin dependent kinase inhibitor 1B)
- CCNB2 (cyclin B2)
- IARS2 (isoleucyl-tRNA synthetase 2, mitochondrial)
- CDC25B (cell division cycle 25B)
- COG7 (component of oligomeric golgi complex 7)
- EIF5 (eukaryotic translation initiation factor 5)
- CASP3 (caspase 3)
- FGFR4 (fibroblast growth factor receptor 4)
- SOX4 (SRY-box transcription factor 4)
- ITFG1 (integrin alpha FG-GAP repeat containing 1)
- RRP12 (ribosomal RNA processing 12 homolog)
- RNFT1-DT (RNFT1 divergent transcript)
- CTNND1 (catenin delta 1)
- HMGCS1 (3-hydroxy-3-methylglutaryl-CoA synthase 1)
